# Linking Indirect Cytomegalovirus Monocyte GSE132048 2

Organism: Homo sapiens
Source: Enrichr library RNAseq Automatic GEO Signatures Human
Set type: genes differentially expressed between conditions of a GEO RNA-seq study

Up-regulated or higher (250):
IFI6, RSAD2, RAB8A, SECTM1, MGAT4A, KDM6A, RAB24, CNP, MYL12A, ANKRD22, RBMS1, CLEC10A, STOM, IFITM2, CFD, SRGAP2C, TLK2, RTP4, CXCL11, APOL6, C3orf38, HLA-A, FNIP2, ITM2B, IFIT3,
FYTTD1, TMEM106B, CAST, TMEM79, TMEM268, DDX60L, GCH1, B2M, HOOK3, SERPINB9, GBP1, SUB1, ERP44, NCF1, POLK, PPP2R2A, LYN, IFI44, TXN, CNDP2, EZR, SETDB2, PARP14, USP25, PITPNA,
APOBEC3G, DYNLT1, RASGRP3, CD2AP, ABCA1, CD38, GBP4, NUB1, NCOA7, RNF213, TLNRD1, RIPK2, TNFSF13B, TPM4, TMEM138, IFNB1, SPPL2A, CCL5, TCN2, TRIM22, IFIH1, GBP3, RNF149, MCUB, CALHM6,
CD59, ATP10A, ATP6V0E1, RABGAP1L, LGMN, CHST12, CYP19A1, PSMA4, ZC3HAV1, FPR3, PTP4A1, VIM, SAT1, ELF1, TGFB1, KLF6, GBP5, ZNRF2, NT5C3A, RUBCN, CD63, ACE, CSTB, OAS1, CCL4,
ANXA4, CGAS, NAMPTP1, AGA, IFIT2, CDK17, RASGEF1B, MS4A6A, PLSCR1, LILRA5, ERP29, CXCL10, ZNG1B, ATP6V0D2, NUPR1, ISG15, KIAA0040, ABI1, FGL2, FBXO22, CD274, CH17-8C20.5, EMP1, OAS3, SLC25A24,
EIF2AK2, FUCA2, CCL4L2, MX2, PATL1, IFIT1, CIRSR, CCL13, IFI44L, ACOT9, CAPN2, RNF114, PARP8, IDO1, MYO10, CPEB2, BLZF1, LCP2, LAMP1, FEM1C, USP18, SPATS2L, HPSE, LILRB4, KARS1,
IRF2, TNFSF10, CCL3, WASHC2C, IFNA8, FUT4, SNX10, OSBPL1A, NAMPT, OPTN, CBR1, CTSL, N4BP1, SOAT1, SERPING1, HLA-E, LAP3, IFI27, HLA-DPB1, PLAAT3, SAMD9L, CXCL9, TPM3, HSH2D, CD40,
OAS2, SAMD4A, CMPK2, B4GALT5, SRGAP2, FBXO30, PSMA2, SPP1, RGS1, IL1RN, CTSC, MARCKS, CALM1, LPCAT2, SMCHD1, TKFC, TAP2, CCL18, ATOX1, GIMAP2, IFIT5, BCL2L13, EHD4, OASL, APOBEC3A,
SPTLC2, H3-3B, CCL8, GLIPR2, SAMD9, COXFA4L3, CREG1, BAG1, SIGLEC14, XRN1, FFAR2, DRAM1, SERPINB1, RAB9A, NBN, MNDA, EPSTI1, MS4A4A, NMI, RUMY1, PLEKHO1, TRIM25, MTHFD2, PNPT1, ARL4C,
JAK2, ACSL1, EXT2, CFAP251, CYFIP1, SNN, CCDC186, KPNB1, GCNT1, CCL7, NEDD4L, TMEM50A, DNAJC15, USP15, CCL2, GPBP1, CTSB, RIGI, HESX1, BAZ1A, PAX8, HELZ2, SLFN5, ISG20, ELL2

Down-regulated or lower (250):
ABCC3, MDFIC, CASD1, ZNF106, EGR1, VWA5A, TIMP1, MBP, CXCL8, RP13-726E6.2, CXCL3, MIDEAS, IL13RA1, PSMB6, AC011380.8, INO80E, TXLNB, SH3BGRL3, PDK4, MAPKAPK2, ARAP1, MAP3K7CL, FTH1, ZNF222, RPS18,
DPYD, EGR2, TBC1D5, ALDH2, GASK1B, SRXN1, STX10, CEP170, ZZEF1, LIPA, LYZ, CD14, EIF3G, GLIPR1, RTN1, GPR34, TRERF1, GFPT1, IFNGR1, FOS, DUSP2, KLF13, RPL9P8, IRF2BP2, RPS9,
RNF24, STAB1, JAML, KRT10, CYP27A1, MT1G, OLFM1, RP11-1212A22.4, TNRC6B, POLR2J, HIP1, HMGB2, PLXND1, CXCR4, DUSP1, RUFY1, PRRC1, TBXAS1, RASSF2, S100A9, NCF2, LRRC31, MT1X, EIF1AY, CAMK1,
GGTA1P, RASAL1, NPHP4, ATP13A3, MLXIP, ATP6V1A, SNU13, SLC7A11, RNASE1, TPRG1L, RPS4Y1, MBNL2, ZNF395, TGFBI, TPST1, SH2B3, CNEP1R1, COLGALT1, PLK3, NRG1, PLEC, RPS15, ATM, FYB1, MPHOSPH6,
KLF4, INSIG1, SAC3D1, CD36, SIRPB1, LONP2, APMAP, ZFP36L1, CLEC5A, GALC, MAML3, ATP2B1, GGCT, RPL29, TDO2, HERPUD1, NLRP3, ADAM28, POLE3, ATP6AP2, PLXNB2, PID1, RPS6KA3, ID2, LILRA3,
VCAN, C19orf53, HNMT, MAP3K3, FN1, SNRPD2, RPL13A, PRKAR2A, BCS1L, UTY, TACC1, UBA52, TGFBR2, TMEM71, ITGB2, AC013461.1, GPR183, H3-3A, EDEM1, LIPT2, TMEM87B, TMEM51, CXCL2, PRMT3, FAM13A,
PLXNC1, KDM5D, ATP6V0B, SORL1, PIGF, FCN1, EVI2A, PTGFRN, FCAR, SIRAL2, ADI1, MKNK1, CNTNAP3B, CYP1B1, OTULINL, ZNF319, MYH9, SSR2, KCNK6, C1orf122, TNIP1, TMEM147, VTI1B, H2AZ1, CCDC152,
PDCD6, SGK3, ADK, FABP5, UNC50, COX8A, CORO1A, LCP1, ECH1, SEC24D, MRPL23, TMT1A, ZNHIT2, MSC, AMPD2, MAF, UBAC2, THBS1, CCNY, SDC2, SERINC1, CD44, APRT, ZFP36, XYLT1,
ISCU, TRMO, PHLDA1, PALLD, TXLNGY, RNF31, S100A4, STARD7, LTA4H, RP4-765C7.2, ACSS1, ADA, RPA1, CFAP20, HINT1, SSR4, NHS, HENMT1, CTB-63M22.1, NFXL1, KIZ, ZNF217, RNF125, TBC1D14, SLC25A39,
CCR2, GOLGA3, DDX3Y, GAPT, PFDN5, CBL, REX1BD, S100A8, SCRN2, RB1CC1, TNFRSF1B, AMZ2, SPINK1, CEBPA, TAOK1, BTG2, GPR82, ST3GAL1, MRPL58, SELENOP, H2AZ2, ALOX5, THBD, CYTIP, CCM2

Study: GSE132048
